Set: Genes Up-Regulated In HD Vs Normal APCs GSE105041
Species: Homo sapiens
Database: Enrichr library HDSigDB Human 2021
Study: GSE105041
Set type: gene signatures collected for Huntington's disease research
Resource: https://www.hdinhd.org/

Genes (669):
ZNF493 ZNF99 SULT1C4 PCSK1N SPATA6 CLEC3B EFR3B ZNF117 SCART1 PLEKHG1 FBXL16 TMC4 HIVEP3 PDZD4 PLXND1 ANKRD65 PCDHB16 GPC2 ZNF606 GPR61 EGFR SPDYE4 CPXM1 SIK1 TXLNB
PROCA1 RAB37 CDC42EP4 PRSS33 TXNRD2 BEGAIN ZNF804A REPS1 KCNA3 SYNJ2 DRAXIN ANK1 DRC4 EFHB HOMER2 AFF2 ZNF728 EXOC3L1 LAMA3 NFIB AHCYL2 PTCH1 LRRCC1 OTUD3 DDX25
MAPK15 SLC4A11 SCN11A TTC32 ZFHX4 SPATA46 FAM43A FAM78B AP3B2 PACSIN3 SLF2 CCDC121 DNMT3A ATP1A4 FHOD3 PCDHB4 FRYL FOXD4L3 ZNF486 DCDC2B RNF168 ANKDD1B PXYLP1 KDR KIRREL2
PCDHB6 PLCE1 ARHGEF9 KCNH5 RADIL ZFP57 CERT1 DNMBP ZNF595 LIFR SPRY2 ARL14EPL B3GNT5 WDFY2 AXIN2 STYXL2 PLXNB3 HLA-DMA ADAM23 CTNNAL1 PCDHB1 FSIP2 PCDHA11 STAG3 TSPAN11
CRACD TTPA FLRT2 SMPDL3A MAST1 SATB2 NYAP1 PLCD3 DNAH9 IGLON5 HAPLN4 CLDN6 ZDHHC11 CCDC136 ANKLE1 RSPH10B2 GRB10 GDF9 ERP27 ADAMTS10 UBXN10 HPCAL4 TNRC6A MBOAT1 ZC3H12B
AGAP2 SPAG1 RASGRF2 DMRTA2 URAHP EOMES EPS8 NDRG2 ZNF780A HLA-DQB2 SLC6A16 NCEH1 CNTNAP2 ZNF367 PCDHB15 CALY PLK5 PODXL2 BEND4 ARHGEF26 MALT1 SLC26A1 ZDBF2 SLFN11 TSSK4
RSKR PRTG SLC43A3 ZNF91 SALL3 RNF152 SLC22A23 CLVS2 PTN HDAC9 ZNF600 PINLYP SLC16A7 SPMAP2L GLIS3 CLEC18C EML1 ADCY1 IPCEF1 HES2 SPATA13 SPINK5 EGLN3 KAZN ZNF454
ALG10 GABRB2 FAM161A ZNF274 TVP23A SH3BP5 APC KNTC1 FILIP1 LRRC19 APBA2 RHBDL1 MSANTD3-TMEFF1 RNF112 CCDC163 LIN7A LTB4R2 SLC60A1 USP6NL ZNF880 ENO3 TIMELESS RBMX RIMBP3B SPART
ZNF878 SNN COBL LAMA1 KRABD5 CAPRIN2 CARMIL1 AGPAT5 PHLDA1 PRICKLE2 MCC DUOX2 ARHGAP21 FBN2 HSPA12A PCDHB8 SNHG5 PYROXD2 BRICD5 CNTNAP3C ZNF852 SPRY4 LRRC56 REV3L SPIRE1
KLHL23 SYT14 CNTNAP3B BHLHE22 PAXBP1 CASQ1 TIAM2 AHRR ZNF780B SRCIN1 ZNF679 CA8 DMBT1 ZNF90 SRGAP2 ZNF208 SIPA1L2 PCDHA8 WEE1 ERAS SMAD9 CCDC30 ZNF506 ZNF716 ZNF471
ANGPT2 HRH2 ZNF879 PCDHA9 ITSN1 LPCAT2 CCZ1 NRCAM RTN1 WNT8B SPC24 PLXNA4 ZNF239 KIF1B TTC41P CNTNAP3 PCDHB13 ENC1 LYPD6 SORCS3 ROPN1 CHML GSE1 ZNF827 FOXD4L4
MAP3K1 SPMIP1 CPEB2 BICD1 SEMA5A IL17RB NAV2 ESPN ZHX2 NEK10 RGR MTARC1 B3GALT5 KCND1 SLF1 ELFN1 DHFR MDGA1 PTPRG TNFSF12-TNFSF13 SYNE2 RBM44 SYNDIG1 SYNJ1 PRRT2
KCNA6 BOC GRIN2A VWA3B GARNL3 CD37 ZNF107 PTPRH RIMBP3C ASAP1 PIDD1 CPT1A KSR1 ANKRD6 ST8SIA2 LSR BRSK2 KCNJ2 GSTT2 KCNIP1 MMP19 ADAMTS19 PAK6 SLC35E2B BUB1B-PAK6
MTMR4 HLA-DMB TNIK LRRC34 SH3TC2 PARP11 BAZ2B CNKSR3 DOCK4 OR2L13 RIMBP3 RSPH10B DRD1 EMX1 ADAM32 RAD52 HLA-DOB CEP126 RGS17 MAF CCL2 GDAP1 ATP9A EFS PDE10A
CD44 ZNF665 ZDHHC11B CCP110 DHRS3 CCDC88A FOXD4 CIITA ZIK1 RAB39A LHX2 AUTS2 AKAP12 NPB NSUN5 MAP1B SLC18A1 DST CYP2D6 RNF19A FGF22 PDP1 CD9 LEF1 ATAD5
OLFM2 ASPA LRATD1 SEMA6A LMO2 MAML3 FSD1L ITGAM PRKCG TRIM66 CDC42BPG HELLS PCDHGB8P SHANK2 LRRC24 ADAMTS4 AKR1C3 MAP3K8 GEM NSUN5P2 ZNF708 PRKCE ARC CYP4F2 AKR1C2
SEMA4D HDC MTCL1 ICOSLG ITK SENP7 TMC7 DENND5B KIAA1671 RANBP2 ATP2A1 TRIM36 LDLRAD3 PLPPR4 OCLN PRORSD1P CELF4 FOXD4L6 GRAMD2A PHIP DAB1 WHAMM SOHLH2 GINS1 GATA2
TSPEAR ATP11A COMT LYST LRRN3 LMF1 TTLL6 HSDL2 YBX2 HYDIN ZNF160 ZFP2 PREX2 ROPN1B PITPNC1 PYGM PROM1 TOX CYSRT1 CCNE2 ZNF735 DYNC2H1 PCDHGA12 MYO5C SORL1
DHFR2 TRIB2 MEF2C ZNF729 LIMD1 GPR153 FJX1 ZNF347 CASP8AP2 NETO2 IPO9 KIAA0408 FGFR1 SEMA6C BRCA2 RAD54B NEK6 TLX2 TRIM71 DCT CBFA2T3 KIF5C CASKIN1 LRP4 COL17A1
SFXN5 UBASH3B ASPRV1 SACS ADRB2 PCDHA7 LDB2 DAPK2 MTCL3 CACNA2D1 FZD4 RASGRP2 MUC4 PDE2A TIAM1 PCDH8 CHRD CEP162 AMH BACH2 SELENOV PELI2 KMT2C FAM124A FABP5P3
PLPPR3 GSTT2B CBLN3 OAS3 VWF LZTS1 APBA1 RAP1GAP2 COL9A3 CRACR2B MAGI3 WNK3 LNX1 AVIL CLEC18B CYFIP2 RBFOX1 FAM131B NLGN1 NEURL3 HVCN1 ZNF512 SEMA4A SLC25A29 DUSP4
SAMD11 XRCC2 NANOS1 CFAP300 ATOH8 ZNF718 EDAR AKR1C4 FOXD4L5 ATP13A5 DPF3 KCNA2 ZNF722 SLC12A7 NCOA2 ZNF334 UBD SYNM POMK GRB14 POLQ SHC2 FABP5 ADORA2B IL17RD
RAMP3 CHST2 DNASE1L2 TTC9 ZNF608 PER3 ZNF397 CHRNA5 KAT2B IGSF9B CORO2B TMEFF1 LGI1 ZGRF1 PDE6C PABIR2 SHTN1 DBNDD1 PCSK5 BRCA1 RFFL AASS RGS20 DACH1 DLL1
FNDC11 AKR1C1 FOXD4L1 SLC35E2A IQCN PALD1 FUT9 ATP8B3 GAB1 SOCS6 FZD7 ALG10B SLFN13 DISP2 ECT2L DAPK1 PSD3 NCKAP5 PCDHA3 SRGAP1 LY6G5C ZBTB20 HUNK CCZ1B BMP6
SULT1C3 ZNF354C CCDC88C ANKRD53 SYCP3 RBM20 CYP4F11 EPB41L4A MSMP SPIRE2 INKA2 ZKSCAN7 PPFIA2 WDR17 NTN3 RBL1 CENPF RLBP1 ACTN2 DCLK1 FMNL2 FEM1C MARK1 STARD9 LRATD2
KIAA1217 FRMD3 CNTF FAM229A PHF21B RMI2 CES3 AKAP9 RHOJ OTOG ZNF732 TACR2 CYP2D7 TNNI3 ARHGAP12 PCDHA6 HLA-DQB1 ABCA1 CCDC169-SOHLH2 CNIH2 PCDHA5 CPS1 CHPT1 SCN2B TNFSF12
CYP4F12 ZNF605 ACP6 IL17RE ZNF726 ZNF490 KIF26A CAVIN4 LPAR2 CDH24 CLCN2 ZNF670 NR4A3 ARNT2 CLEC18A EFNB2 FAM184B GRIN2B ILDR2
